Gene list: Identifying Ascl1 Gbm Cultures GSE87617 1
Species: Homo sapiens
Database: Enrichr library RNAseq Automatic GEO Signatures Human
Study: GSE87617
Set type: genes differentially expressed between conditions of a GEO RNA-seq study

Up-regulated or higher (250):
NETO2, SERPINH1, ERRFI1, EPB41L2, CAMK2D, NUSAP1, FEN1, NCAPG2, GLDC, CAV1, CLSPN, GINS1, CD44, RAI14, ENC1, FLNA, PPIA, CARD10, MCM7, VOPP1, IGFBP5, SPP1, COL5A2, NT5E, MELK,
KCNH1, LMNB1, ITGB8, EML1, PEG10, MCM3, VIM, PRPS2, SH3BP5, PHLDB2, GJA1, F2R, SERINC5, HDAC7, CSRP2, ELOVL6, NCAPG, BIRC5, COL4A1, CRIM1, DENND2A, KIFC1, FOSL2, ACAT2, PTGFRN,
GALNT2, PTGR1, IGFBP3, IPO5, FN1, GJC1, FRMD5, LRRC17, PLS3, LHFPL6, ANP32E, CKAP2L, CNTN1, CNN3, SMS, VAMP5, S100A10, FOXM1, SHTN1, PBK, DHCR7, ITGB1, FRMD4A, APP, NRP1,
RHOBTB1, SLC1A3, DLGAP5, BHLHE40, TMEM158, TPX2, NCAPD2, MCM8, FSTL1, CEP55, SLC20A1, AURKA, BUB1B, THBS1, FILIP1L, DRD2, SYTL2, ANKRD13A, OSMR, WWTR1, KCTD9, FARP1, LIMD1, DBI, PRKCB,
VCL, JAG1, DMD, NSDHL, NR2F1, PLEKHG2, KIF4A, ATAD2, GPC1, CCNA2, ANXA1, CCDC9B, RRM2, THY1, HMGB2, PTPRZ1, EPHB4, CGNL1, CAPN2, NASP, GAP43, IGF2BP2, TOP2A, SCD, ZWINT,
SLC5A3, CDK2, SPRED2, CORO2B, MEST, EMP1, MSH2, MCM2, GPM6B, TUBA1B, NF2, SYNJ2, EZH2, SFRP4, ARSJ, CENPU, DEK, NES, GAS7, SVIP, AXL, IL1RAP, MTHFD1, SHROOM2, TMEM97,
CAVIN1, B4GALT5, PEA15, ARHGAP29, PPP2R2B, ADAM12, PDPN, PLK2, TRIB2, LBH, TNRC18, PAM, G6PD, TYRO3, PDIA4, FANCI, DHCR24, TMSB4X, MYO1E, CHST3, STK32B, CCNB1, KIF11, UHRF1, SDC4,
AKAP12, DCLK1, UGCG, TCF19, TMPO, CDK1, CDC6, ANLN, ARHGAP19, SEMA3A, TMSB10, HDAC1, KLHL5, LHFPL2, ENO1, PDE1C, ENDOD1, PDIA3, CHAF1A, BUB1, KIF13A, CCND1, JPT2, PODXL, CXADR,
UBASH3B, B3GNT5, AP1S2, SHCBP1, DOCK1, TPM4, L1CAM, SOX9, ACTN1, COL4A2, COTL1, DCBLD2, MYBL2, LAMB1, SLC4A7, NID1, CRHBP, MID1, ARHGAP11A, LAMC1, IRS1, SPOCK1, WDHD1, TUBB, PM20D2,
HOXB3, LDHA, DPYSL3, PRR11, COL14A1, TLL2, KIF23, ADAMTS9, CYB5B, PGM2L1, SEPTIN11, TACC3, GLIPR1, LMNB2, FDPS, PCNA, MRPS6, RRM1, RFLNB, MFAP3L, MCM10, TYMS, PFKFB3, PLEKHG1, PRC1

Down-regulated or lower (250):
ABCA7, ADK, ADORA2A, AFMID, AGAP3, AGT, ALDH1L2, AMPD3, APOE, APOL2, ARF4, ARHGAP26, ARMCX1, ASCL1, ASNS, ATG101, ATP2B2, B2M, BAIAP3, BCL7A, BEX2, BIN1, BRINP2, BST2, BTG2,
BTN3A1, BTN3A2, BTN3A3, C21orf91, CADM2, CAMK2B, CASP9, CBFA2T2, CCDC136, CCSAP, CD24, CD2AP, CD9, CDC25B, CDH11, CDH4, CDK5R1, CEBPG, CENPT, CHGB, CHRNA1, CLCN5, CLU, CNKSR3, COQ8A,
CPEB4, CREG1, CUZD1, DAAM1, DDIT3, DDIT4, DDX60, DDX60L, DIXDC1, DMPK, DOCK10, DRP2, DTX3L, EAF2, EEF1A2, EFHD2, ELAVL3, ENOX1, EPB41L1, EPHB1, EPM2AIP1, EPSTI1, ERCC5, ETS2, FAM174A,
FAM20C, FIG4, FOXO6, GAB2, GALNT16, GBP2, GDPD5, GMIP, GNAO1, GPT2, GRIA3, GSDMA, GSE1, H1-0, H2AC25, HBD, HELZ2, HERC5, HERC6, HERPUD1, HLA-C, HMGCL, HRH1, IFI27, IFI35,
IFI44, IFI6, IFIH1, IFIT2, IFIT3, IFIT5, IL34, IRF9, ISG15, JAG2, JAKMIP2, KCNF1, KCNIP3, KCNJ12, KCNN3, KDELR3, KDM7A, KIAA0513, KIF1A, LOXL4, LRATD1, LY6E, LZTS1, MAFK, MAPK10,
MAPT, MB21D2, MBNL2, MEF2A, MIA3, MTHFD2, MYBPC2, MYO5B, NAA35, NCDN, NECTIN1, NFASC, NIM1K, NOL4, NOTCH3, NPTXR, NSMCE1, NUDT10, OAS1, OAS3, OBSCN, OGFRL1, OLFML2B, ORMDL3, OS9,
OXR1, P2RX6, P2RY1, PADI2, PARP10, PARP12, PARP9, PCED1A, PCK2, PDE9A, PDLIM3, PDZK1, PHF21B, PHGDH, PLEKHD1, PLIN4, PLS1, PLSCR1, PPM1K, PPM1L, PSAT1, PTPN4, PTPRU, QPRT, RAB20,
RAB6B, RALGPS2, RASGRP3, REEP1, RGS2, RIGI, RIMS3, RNF187, RP5-1187M17.10, RPS6KA1, RSPH3, SAMD9, SAT2, SCAMP5, SCN3A, SCN8A, SEC11C, SEMA6B, SEPTIN3, SEPTIN4, SERPINI1, SHF, SHFL, SIRT2, SLC19A2,
SLC25A36, SLC35D1, SLC67A2, SMARCA2, SMIM3, SP100, SP110, SPIN3, SPNS2, SRPK3, SSTR2, STAT1, STAT2, STC2, SYN1, SYN2, SYNM, SYP, TEX14, THSD7A, TIPARP, TMCC2, TMEM120B, TMEM63C, TMTC2,
TNFRSF21, TNNT2, TNS1, TNS3, TOR3A, TPPP, TRIB3, TRIM9, TSC22D3, TSPAN13, TSPAN5, TTYH2, UBE2L6, UNC13A, UNC5B, USP18, VEGFA, VIPR2, WNT9A, WSCD1, XBP1, YIPF2, ZBTB18, ZBTB7C, ZDHHC22
